# LJP006 LNCAP 3H-GDC-0941-10

Organism: Homo sapiens
Source: Enrichr library LINCS L1000 Chem Pert
Set type: genes differentially expressed after treatment with a drug or compound
Resource: https://clue.io/

Up-regulated or higher (25):
- AKR1C3 (aldo-keto reductase family 1 member C3)
- CD55 (CD55 molecule (Cromer blood group))
- CEACAM6 (CEA cell adhesion molecule 6)
- CRISP3 (cysteine rich secretory protein 3)
- CXCL14 (C-X-C motif chemokine ligand 14)
- DBT (dihydrolipoamide branched chain transacylase E2)
- ETV1 (ETS variant transcription factor 1)
- H2AC6 (H2A clustered histone 6)
- HBB (hemoglobin subunit beta)
- IFITM1 (interferon induced transmembrane protein 1)
- KCNMA1 (potassium calcium-activated channel subfamily M alpha 1)
- MAP7 (microtubule associated protein 7)
- OLFM4 (olfactomedin 4)
- PAPSS2 (3'-phosphoadenosine 5'-phosphosulfate synthase 2)
- PIK3IP1 (phosphoinositide-3-kinase interacting protein 1)
- PLAC8 (placenta associated 8)
- QPRT (quinolinate phosphoribosyltransferase)
- RAB31 (RAB31, member RAS oncogene family)
- SCGB2A1 (secretoglobin family 2A member 1)
- SELENOP (selenoprotein P)
- SESN1 (sestrin 1)
- SLC1A1 (solute carrier family 1 member 1)
- SRD5A1 (steroid 5 alpha-reductase 1)
- TXNIP (thioredoxin interacting protein)
- ZNF292 (zinc finger protein 292)

Down-regulated or lower (31):
- AKAP12 (A-kinase anchoring protein 12)
- CA2 (carbonic anhydrase 2)
- CADM1 (cell adhesion molecule 1)
- CAMK2N1 (calcium/calmodulin dependent protein kinase II inhibitor 1)
- CD24 (CD24 molecule)
- CDC25A (cell division cycle 25A)
- DDIT4 (DNA damage inducible transcript 4)
- DKK1 (dickkopf Wnt signaling pathway inhibitor 1)
- DSTN (destrin, actin depolymerizing factor)
- DUSP5 (dual specificity phosphatase 5)
- EZR (ezrin)
- FASTKD5 (FASTK mitochondrial RNA regulator 5)
- GATA3 (GATA binding protein 3)
- GNAI1 (G protein subunit alpha i1)
- GPRC5A (G protein-coupled receptor class C group 5 member A)
- HBEGF (heparin binding EGF like growth factor)
- ID3 (inhibitor of DNA binding 3)
- IGF2BP3 (insulin like growth factor 2 mRNA binding protein 3)
- IGFBP5 (insulin like growth factor binding protein 5)
- KIAA0232 (KIAA0232)
- LEF1 (lymphoid enhancer binding factor 1)
- MAT2A (methionine adenosyltransferase 2A)
- MIR22HG (MIR22 host gene)
- NR4A3 (nuclear receptor subfamily 4 group A member 3)
- NXT1 (nuclear transport factor 2 like export factor 1)
- PHLDA1 (pleckstrin homology like domain family A member 1)
- PMAIP1 (phorbol-12-myristate-13-acetate-induced protein 1)
- RRS1 (regulator of ribosome synthesis 1)
- SLBP (stem-loop histone mRNA binding protein)
- SRSF6 (serine and arginine rich splicing factor 6)
- TRIB3 (tribbles pseudokinase 3)
